Organism: Mus musculus
Source: Enrichr library RNAseq Automatic GEO Signatures Mouse
Set type: genes differentially expressed between conditions of a GEO RNA-seq study

Up-regulated or higher (250):
Pim2, Fbln1, Pak3, Selenbp1, Gpr171, Tpm4, Niban2, Emp3, Aldh1b1, Ryk, Arhgap22, Pomc, Slc8a1, Epdr1, Med12l, Agpat3, Ptgds, Unc5b, Cc2d2b, Myzap, Erbin, Ccr2, Meis3, Sorcs2, Klhl41,
Rab19, Thnsl2, Il7r, Fzd8, Nxf7, Clec10a, Ckb, Dab2ip, Aplp1, Lpar1, Havcr2, Vldlr, Gm14434, Hba-a2, Mdp1, Gbp11, B9d1, Ect2l, Foxd1, Kcnh2, Col4a5, Lrrc66, Kcng1, Sapcd1, Whrn,
Dnajc25, Padi2, Jmjd1c, Myh15, Lsp1, Fxyd1, Mef2c, Raet1e, Fn1, Atp2b4, Myl10, Pou6f1, Npy, Akap12, Dnaaf2, Ccr1, Trpm2, Zcchc24, Galnt12, Jade2, Tubb2a, B3gnt7, Irx3, Lbh, Fkbp6,
Npr2, Chst10, Cacna1f, Socs2, Dusp22, Myh3, Ly6a, Hoxa5, Dnmt3b, Milr1, Espn, Hnf4a, Klk8, Krabd3, Pik3ip1, Cdk17, Tespa1, Sgsh, Snai1, Nfil3, Cdh1, Rgs1, Sult4a1, Abcb1b, Nes,
Extl3, Tspan9, Ighm, Anxa2, Aif1l, Aldh5a1, Gm12397, Hpgd, Epcam, H2-Eb2, Chl1, Slc43a1, Mpzl3, H3f3a-ps2, Mfge8, Tle6, Slc52a3, Eif5a2, Sytl5, Baiap2l2, Sim2, Stra6, Ppp1r26, Cgn, Echdc2,
Elf1, Xdh, Pard6g, Epb41l4b, Morc4, Septin8, Bmyc, Cyp4f18, Ephx1, Ptprf, Mycl, Add2, Gm12250, Fabp5, Rab39a, Slc14a1, Dusp9, Arhgef12, Tjp1, Limch1, Ptprcap, Fam171a1, Dlk1, Sh3glb1, Gm20458,
Nptxr, Pdk2, Myadml2, Phtf1, Aqp8, Ddx4, Stk39, Fam149a, Bin1, Tgfbi, Plxnc1, Hmces, Plp2, Macroh2a2, E2f2, Cdr2l, Gpat3, Gbp9, Tubb2b, Prnp, Rgl3, Dnaja4, Il31ra, Arl4c, Stk32c,
H2-Ob, Flt3, Meis1, Lratd2, Rbfox2, Slc35d3, Kif19a, Me1, Hbb-y, Tab2, Tspear, Timp3, Ephb6, Gpr137b, Cd96, Cracdl, Camk1d, Tesk1, Cd244a, Nkain1, Bach2, Nav1, Trp53i11, Myo6, Abcb4,
Gbp4, Rasal1, Tmem109, Abcc8, Fam131a, Cd72, Mapk11, Cd200r4, Kif5a, Gm2541, Lst1, Unc5a, Atp8b2, Phf24, Oasl2, Arc, Cnn3, Bfsp2, Clnk, Alox15, Tap2, Chga, Fut8, Atp13a2, Basp1,
Lpxn, Itga4, Tmem98, Kcnk13, Zc3h12c, Rab11fip2, Hoxa6, Dkkl1, Dok2, Gfi1b, P4ha2, Wwtr1, Ankrd23, Hoxa9, Serpinb9, Tbc1d16, Gng10, Efhd1, Gna14, Psmb8, Srpk3, Lmna, Krt18, 9030619P08Rik, Parp9

Down-regulated or lower (250):
1700020L24Rik, 4921513I03Rik, Aatk, Abca13, Abcc4, Abcd2, Acsl1, Actn1, Afap1, Agtrap, Ahcyl2, Alas1, Aldh3b1, Ankrd53, Ankrd63, Anxa3, Aoah, Arap3, Arhgap26, Arhgef3, Asap1, Atp8a1, BC037034, Bcat1, C3,
Ca2, Casp4, Cass4, Ccdc125, Ccdc88c, Cd300a, Cd63, Cebpd, Cebpe, Cemip2, Cerk, Ces1d, Chpt1, Chst11, Chst12, Cited2, Clec5a, Cnn2, Col4a1, Cst7, Cyb561a3, Cyfip2, Cytip, Daam1, Dennd11,
Dennd2d, Dgkg, Dio2, Dmxl2, Dnmbp, Dock5, Dot1l, Dram1, Dtx4, Ebi3, Lbp, Elane, Erich5, Ero1b, Ets1, F5, Fas, Fcgr2b, Fdft1, Fgd6, Fhip1b, Filip1l, Flt1, Fmo5, Frat2,
Galc, Gbe1, Gfi1, Gipc2, Glcci1, Glt1d1, Gm12502, Gm12529, Gm1604b, Gm16570, Gm28041, Gm42791, Gm43720, Gm6189, Gphn, Gsdma2, Gstm1, Gsr, Hdac4, Hdc, Hipk2, Hp, Hsd17b11, Ica1, Idh1,
Ifi47, Igf1r, Igsf6, Ikbke, Il1rl2, Inpp1, Irak3, Itgb2, Itpripl2, Jarid2, Kcnj2, Mpp1, Kit, Klf3, Ldlrad3, Ldlrap1, Lin28a, Lrg1, Lrp4, Lrrk2, Ly6a2, Ly6c2, Man1c1, Map3k15, Map4k2,
Marveld1, Mcemp1, Mcfd2, Mctp1, Megf9, Mgl2, Mgll, Mgst2, Miga1, Mrgpra2b, Msantd3, Msmo1, Msrb1, Mtm1, Mtus1, Mvd, N4bp1, Nadk, Ncf4, Nebl, Neu1, Nfkbiz, Nod1, Nsdhl, Nt5e,
Ntaq1, Olfml2b, Olr1, Oxr1, Padi4, Pde2a, Pde8a, Per3, Phactr2, Phlpp2, Pilra, Pilrb1, Pilrb2, Pip5k1b, Pitpnc1, Pknox2, Pkp4, Plcb2, Plekhh2, Plppr3, Plxnd1, Pml, Pmvk, Pnpla7, Ppm1e,
Ppm1h, Prdx5, Prkar2b, Prkcb, Prtn3, Ptpn1, Pygl, Rab44, Rapgef3, Rasa2, Rcsd1, Rdh11, Rdh12, Rell1, Rhou, Rnf130, Rps6ka2, Satb2, Scamp1, Scnn1a, Sele, Sgms2, Sh3kbp1, Sh3tc1, Slc22a4,
Gda, Slc26a8, Slc32a1, Slc40a1, Slc6a12, Slco4a1, Sorl1, Sort1, Sp9, Spata13, Sqle, Stambpl1, Stard8, Stk10, Stom, Sun2, Syne1, Tbc1d2, Tbc1d2b, Tbc1d8, Tcirg1, Tcn2, Tesk2, Tex2, Tfec,
Tiam1, Tlr4, Tm7sf2, Tmc7, Tmem170b, Tmem178, Tmem40, Tmem63a, Tmx4, Tnf, Tnfaip8, Tnfrsf1a, Tnfrsf1b, Tnfrsf21, Tnfsfm13, Trem3, Trim45, Trio, Ttc39c, Vat1, Vsir, Wfdc21, Xylt1, Ywhaq-ps3, Zfyve27

Gene list: Murine Kmt2A-Mllt3 Dot1L Overexpressed GSE134035 1
Study: GSE134035
